Organism: Homo sapiens
Source: Harmonizome dataset NIBR DRUG-seq U2OS MoA Box Gene Expression Profiles
Set type: drug perturbation
Association: gene-drug perturbation associations by differential expression of gene following drug perturbation
Measurement: gene expression by RNA-seq

Decreased expression (1):
CCDC93

Gene list: BC-56-BB82_0.01uM
Dose=0.01uM, N-(5-(1-(2,6-dichlorophenyl)-3-(difluoromethyl)-1H-pyrazol-5-yl)thiazol-2-yl)isobutyramide, LIM kinase-1 inhibitor;LIM kinase-2 inhibitor targeting LIMK1, LIMK2 (Novartis, 56965901)
Link: https://pubchem.ncbi.nlm.nih.gov/compound/56965901
